Organism: Homo sapiens
Source: CM4AI KOLF21J CRISPRi Gene Perturbation Atlas, Harmonizome

Up-regulated genes (225):
GPD1, FAM167B, CD99L2, GFI1B, PIWIL1, PCDHA3, MAL, CHST2, KCNJ1, LY6H, NRROS, CST4, GIMAP2, SLC25A34, CD69, SLX1A, ATG9B, MYO16, COL17A1, S100A6, PKHD1L1, WTAP, TBC1D26, EPHB1, DLK1,
CFAP276, LCN15, IHO1, TNNI1, BAG4, NLRP3, TAS2R39, GRAP2, MBD1, GSTM5, LOC114841035, OLR1, CDK16, MYBPC1, RPL10A, MTHFD2L, FAM9B, CATIP, NKPD1, CCDC77, PIKFYVE, SPAAR, MYADML2, CCER2, DAOA,
CLCN1, HORMAD1, CLEC2A, ANKRD65, ADAMTSL2, C20orf144, DDI1, HES2, ANGPTL8, GNA15, SLC1A6, F13B, SIM2, CNMD, POU4F2, CHD9, NPIPB9, MSX2, ARHGAP36, ARL14EPL, CHD5, THSD8, CSTA, MTCH1, FAM9C,
KAZALD1, TRH, PDLIM1, TMEM151A, SOAT2, IRX1, ARSH, CTTN, CMPK2, GATA1, ADAT3, TRIM73, TRPM5, OR1B1, NR1H4, C9orf57, OR2AT4, ABCA4, EIF4EBP1, ZNF98, TXNDC2, CRYGS, HIGD2B, THTPA, ASTL,
KCNK3, GOLGA6A, DNAAF6, NPIPA8, NCMAP, IGFBP1, DEFB124, RNF10, METTL25B, ADRB3, PCDHA11, DOK2, OR52P1, DNAH11, AMPD1, PDYN, GJD2, F11, PDIA5, FGB, PSG1, SAA4, IL5, DPEP2, DSG3,
MEP1B, CBR3, AGR3, PANO1, SDR9C7, PDZD9, PATE1, LANCL3, PRRT4, GREM1, MSANTD5, PLCXD3, RNF170, CD3E, H4C14, PRSS1, OR51L1, ST6GALNAC2, BIRC5, PRB1, HRH3, FCAR, KASH5, CCR4, AMPD2,
ACSM4, BICDL1, CASP4, KCNN4, CHST12, RGS11, MS4A4A, EPM2A, ACTL8, H2BC3, ALB, SMIM5, KIF16B, PPY, FGF21, TCN1, PRELID3B, LOXL4, CLDN16, HTR3B, BANF2, EIF1B, GAL3ST2, ROPN1B, PATE2,
CRB1, TLR7, ALDH3A1, PNPLA6, MORC1, C2CD4B, PPBP, CLIC1, C2CD5, CARMIL3, GIPC3, PCDH8, SLC35G5, APOH, B3GNT8, TFEC, IFIT1B, TAS2R1, GALNT15, LY6G6D, SPCS3, PRSS33, FMR1NB, OR51A7, GPR22,
MAGEA2B, CHRND, TMSB10, RASAL3, PCDHGA4, PLK5, IL16, TMEM129, TRIM74, WDR93, IL21R, FAM229B, GJA10, MINAR2, PDE7B, UCN, ADPRM, DELE1, GDPD3, MS4A12, POU3F3, HPGDS, EMCN, LYRM1, CTAGE1

Silenced gene: TCTA
